LJP005 MCF10A 24H-mitoxantrone-0.12
Homo sapiens, Enrichr library LINCS L1000 Chem Pert

Set type: genes differentially expressed after treatment with a drug or compound
Resource: https://clue.io/

Up-regulated or higher (101):
- ADIRF (adipogenesis regulatory factor)
- AHNAK2 (AHNAK nucleoprotein 2)
- ALDH5A1 (aldehyde dehydrogenase 5 family member A1)
- ANPEP (alanyl aminopeptidase, membrane)
- ANXA4 (annexin A4)
- ATF3 (activating transcription factor 3)
- BEX1 (brain expressed X-linked 1)
- BTG2 (BTG anti-proliferation factor 2)
- CAPN1 (calpain 1)
- CD44 (CD44 molecule (IN blood group))
- CD59 (CD59 molecule (CD59 blood group))
- CD9 (CD9 molecule)
- CDKN1A (cyclin dependent kinase inhibitor 1A)
- CEACAM5 (CEA cell adhesion molecule 5)
- CEACAM6 (CEA cell adhesion molecule 6)
- CEACAM7 (CEA cell adhesion molecule 7)
- CES2 (carboxylesterase 2)
- CFB (complement factor B)
- CSTA (cystatin A)
- CTSB (cathepsin B)
- CYFIP2 (cytoplasmic FMR1 interacting protein 2)
- DDB2 (damage specific DNA binding protein 2)
- DEFB1 (defensin beta 1)
- DKK3 (dickkopf Wnt signaling pathway inhibitor 3)
- DLK1 (delta like non-canonical Notch ligand 1)
- EHD3 (EH domain containing 3)
- FAR2 (fatty acyl-CoA reductase 2)
- FEZ1 (fasciculation and elongation protein zeta 1)
- FUCA1 (alpha-L-fucosidase 1)
- GABRE (gamma-aminobutyric acid type A receptor subunit epsilon)
- GDF15 (growth differentiation factor 15)
- GM2A (ganglioside GM2 activator)
- GSN (gelsolin)
- GSTA4 (glutathione S-transferase alpha 4)
- H1-2 (H1.2 linker histone, cluster member)
- H2AC6 (H2A clustered histone 6)
- H2BC12 (H2B clustered histone 12)
- H2BC12L (H2B clustered histone 12 like)
- H2BC5 (H2B clustered histone 5)
- HMOX1 (heme oxygenase 1)
- IFI27 (interferon alpha inducible protein 27)
- IFIT1 (interferon induced protein with tetratricopeptide repeats 1)
- IFITM1 (interferon induced transmembrane protein 1)
- IL1B (interleukin 1 beta)
- ISG15 (ISG15 ubiquitin like modifier)
- KCNMA1 (potassium calcium-activated channel subfamily M alpha 1)
- KRT13 (keratin 13)
- KRT15 (keratin 15)
- KRT6A (keratin 6A)
- KRT6B (keratin 6B)
- LDOC1 (LDOC1 regulator of NFKB signaling)
- LGALS3BP (galectin 3 binding protein)
- LXN (latexin)
- MCOLN1 (mucolipin TRP cation channel 1)
- MFSD1 (major facilitator superfamily domain containing 1)
- MUC1 (mucin 1, cell surface associated)
- NAT1 (N-acetyltransferase 1)
- NEFL (neurofilament light chain)
- OAS1 (2'-5'-oligoadenylate synthetase 1)
- PECR (peroxisomal trans-2-enoyl-CoA reductase)
- PEX11A (peroxisomal biogenesis factor 11 alpha)
- PI3 (peptidase inhibitor 3)
- PLK2 (polo like kinase 2)
- PPL (periplakin)
- RFX5 (regulatory factor X5)
- RGS2 (regulator of G protein signaling 2)
- RPS27L (ribosomal protein S27 like)
- S100A11 (S100 calcium binding protein A11)
- S100A7 (S100 calcium binding protein A7)
- S100A8 (S100 calcium binding protein A8)
- S100A9 (S100 calcium binding protein A9)
- SAMSN1 (SAM domain, SH3 domain and nuclear localization signals 1)
- SELENBP1 (selenium binding protein 1)
- SELENOP (selenoprotein P)
- SERPINB1 (serpin family B member 1)
- SERPINB2 (serpin family B member 2)
- SFN (stratifin)
- SLC16A3 (solute carrier family 16 member 3)
- SLC1A1 (solute carrier family 1 member 1)
- SLC2A3 (solute carrier family 2 member 3)
- SLPI (secretory leukocyte peptidase inhibitor)
- SNAP25 (synaptosome associated protein 25)
- SPRR1B (small proline rich protein 1B)
- STMN2 (stathmin 2)
- STS (steroid sulfatase)
- SYBU (syntabulin)
- TBX3 (T-box transcription factor 3)
- TFPI2 (tissue factor pathway inhibitor 2)
- TMEM45A (transmembrane protein 45A)
- TMEM59 (transmembrane protein 59)
- TNFRSF10B (TNF receptor superfamily member 10b)
- TNFSF10 (TNF superfamily member 10)
- TOX (thymocyte selection associated high mobility group box)
- TP53I3 (tumor protein p53 inducible protein 3)
- TRIM22 (tripartite motif containing 22)
- TSPAN1 (tetraspanin 1)
- WDR45 (WD repeat domain 45)
- WDTC1 (WD and tetratricopeptide repeats 1)
- XIST (X inactive specific transcript)
- YPEL5 (yippee like 5)
- ZNF274 (zinc finger protein 274)

Down-regulated or lower (87):
- ABCC4 (ATP binding cassette subfamily C member 4 (PEL blood group))
- ANP32E (acidic nuclear phosphoprotein 32 family member E)
- ASPM (assembly factor for spindle microtubules)
- AURKA (aurora kinase A)
- BIRC5 (baculoviral IAP repeat containing 5)
- BUB1 (BUB1 mitotic checkpoint serine/threonine kinase)
- CCNA2 (cyclin A2)
- CCNB2 (cyclin B2)
- CCNF (cyclin F)
- CDC20 (cell division cycle 20)
- CDCA3 (cell division cycle associated 3)
- CDCA4 (cell division cycle associated 4)
- CDCA8 (cell division cycle associated 8)
- CDKN3 (cyclin dependent kinase inhibitor 3)
- CENPA (centromere protein A)
- CENPF (centromere protein F)
- CEP55 (centrosomal protein 55)
- CREB1 (cAMP responsive element binding protein 1)
- CTSG (cathepsin G)
- DBF4 (DBF4-CDC7 kinase regulatory subunit)
- DDX3Y (DEAD-box helicase 3 Y-linked)
- DLGAP5 (DLG associated protein 5)
- ELANE (elastase, neutrophil expressed)
- ENPEP (glutamyl aminopeptidase)
- EPCAM (epithelial cell adhesion molecule)
- EPHA3 (EPH receptor A3)
- EZH2 (enhancer of zeste 2 polycomb repressive complex 2 subunit)
- FBXO5 (F-box protein 5)
- FOXM1 (forkhead box M1)
- GABPB1 (GA binding protein transcription factor subunit beta 1)
- GOLM1 (golgi membrane protein 1)
- GTSE1 (G2 and S-phase expressed 1)
- H2AX (H2A.X variant histone)
- HJURP (Holliday junction recognition protein)
- HMGB2 (high mobility group box 2)
- HOMER1 (homer scaffold protein 1)
- IGF1R (insulin like growth factor 1 receptor)
- IGFBP2 (insulin like growth factor binding protein 2)
- IMPA2 (inositol monophosphatase 2)
- KIF14 (kinesin family member 14)
- KIF18B (kinesin family member 18B)
- KIF20A (kinesin family member 20A)
- KIF4A (kinesin family member 4A)
- LBR (lamin B receptor)
- LMNB1 (lamin B1)
- LMNB2 (lamin B2)
- LRIG1 (leucine rich repeats and immunoglobulin like domains 1)
- LTF (lactotransferrin)
- MAP3K5 (mitogen-activated protein kinase kinase kinase 5)
- MKI67 (marker of proliferation Ki-67)
- MRPL19 (mitochondrial ribosomal protein L19)
- MRPS2 (mitochondrial ribosomal protein S2)
- NCAPG (non-SMC condensin I complex subunit G)
- NDC80 (NDC80 kinetochore complex component)
- NEK2 (NIMA related kinase 2)
- NUSAP1 (nucleolar and spindle associated protein 1)
- PCDH9 (protocadherin 9)
- PDLIM3 (PDZ and LIM domain 3)
- PHGDH (phosphoglycerate dehydrogenase)
- PLK1 (polo like kinase 1)
- PMP22 (peripheral myelin protein 22)
- PODXL (podocalyxin like)
- POSTN (periostin)
- PRC1 (protein regulator of cytokinesis 1)
- PSAT1 (phosphoserine aminotransferase 1)
- PSPH (phosphoserine phosphatase)
- PSRC1 (proline and serine rich coiled-coil 1)
- PTTG1 (PTTG1 regulator of sister chromatid separation, securin)
- QKI (QKI, KH domain containing RNA binding)
- RACGAP1 (Rac GTPase activating protein 1)
- RDX (radixin)
- RNASE2 (ribonuclease A family member 2)
- SATB2 (SATB homeobox 2)
- SCGB1D2 (secretoglobin family 1D member 2)
- SFRP4 (secreted frizzled related protein 4)
- SLC35F2 (solute carrier family 35 member F2)
- SOBP (sine oculis binding protein homolog)
- SYNM (synemin)
- TACC3 (transforming acidic coiled-coil containing protein 3)
- TMPO (thymopoietin)
- TOP2A (DNA topoisomerase II alpha)
- TPX2 (TPX2 microtubule nucleation factor)
- TTK (TTK protein kinase)
- UBE2C (ubiquitin conjugating enzyme E2 C)
- UBE2S (ubiquitin conjugating enzyme E2 S)
- USP7 (ubiquitin specific peptidase 7)
- YKT6 (YKT6 vesicular SNARE protein)
